BD-15-VR68_0.01uM
Homo sapiens, Harmonizome dataset NIBR DRUG-seq U2OS MoA Box Gene Expression Profiles

Dose=0.01uM, N-[[4-(3-methylphenyl)phenyl]methyl]-4-(1,8-naphthyridin-2-yl)butanamide, Succinate Receptor 1 (SUCNR1, GPR91) Antagonists targeting SUCNR1 (Novartis, 53358900)

Link: https://pubchem.ncbi.nlm.nih.gov/compound/53358900
Set type: drug perturbation
Association: gene-drug perturbation associations by differential expression of gene following drug perturbation
Measurement: gene expression by RNA-seq

Increased expression (10):
PPM1F, CELF6, MAGI1, RNASEK, ARF6, RNF187, GTF3C5, C3orf52, OVGP1, CD9

Decreased expression (70):
NAB2, SSH3, ABLIM1, RAB24, PHB2, CCHCR1, MXD4, BTN2A1, ADA, GDPD5, FAM219B, PCBP1, PLPP4, ATG7, GALNS, HNRNPA2B1, CNBD2, DCTPP1, PDCD10, DDX42, SAAL1, RIOX1, SEPTIN5, GABARAP, RTRAF,
LY6E, DPP3, UGGT1, EXOC7, SLC39A13, FXN, SIK3, VASP, TACR1, NDC80, POTEF, CHMP2A, SH3BGRL3, COX15, TMEM256, RPL7L1, WDR90, KDM3B, DHRS2, IREB2, LZTR1, OAZ2, ELP5, CKAP2L, SRSF4,
EPHB6, EXOSC6, UBE2R2, PPP1R8, L2HGDH, RFLNB, SAFB, MAGED2, INPP5E, AP3D1, ARHGDIA, E2F1, SCO2, LRCH4, APTX, GSK3B, GATD1, HRNR, HNRNPC, RNF213
